Organism: Homo sapiens
Source: Harmonizome dataset CMAP Signatures of Differentially Expressed Genes for Small Molecules
Set type: small molecule perturbation
Association: gene-small molecule associations by differential expression of gene following small molecule perturbation
Measurement: gene expression by microarray

Increased expression (99):
ABCA7, ABCG1, ACTN2, ADGRB2, AIF1, AKAP5, APBB1, ARC, ARTN, ASAP3, BTG2, BTN3A2, CBLC, CD22, COL1A1, COL4A6, CT62, CYP1A1, CYP39A1, DDR1-DT, DKFZP434C153, DNAJB5, EDRF1, ELOVL4, EPOR,
ERG28, EYA3, FADS3, FAM131B, FAS, FBXW10B, FCGR2C, FGF22, FOXO4, FYN, GABARAPL3, GLI2, GLS2, GMPR, GPR37, GRK5, GYG2, HBB, HHIPL2, HLA-DOB, ICAM1, KCNA5, KCNH2, KIR2DL3, KLF13,
LINC00312, MAGI2, MAPK11, MBNL3, MIER2, MS4A1, NDRG4, NFATC4, OBSL1, OXTR, PALM, PDE5A, PDGFRA, PGGHG, PIK3R1, PMS2P3, PRAF2, PSD4, PTCH1, PTGDS, PTPRU, RAB36, RGS4, RIN1, S1PR1,
SCAND2P, SCN11A, SELENOP, SFI1, SIX3, SLC10A1, SLC39A9, ST3GAL5, SYNE3, SYNGR3, SYT1, SZT2, TBCD, TFCP2L1, TGFBR3, TP53I11, TRIM15, VAMP5, VIPR1, WHRN, ZNF204P, ZNF343, ZNF507, ZNF783

Decreased expression (98):
- RCBTB2 (RCC1 and BTB domain containing protein 2)
- GABRB2 (gamma-aminobutyric acid type A receptor subunit beta2)
- ANKH (ANKH inorganic pyrophosphate transport regulator)
- GNG7 (G protein subunit gamma 7)
- MTA2 (metastasis associated 1 family member 2)
- ZNF155 (zinc finger protein 155)
- ENTPD7 (ectonucleoside triphosphate diphosphohydrolase 7)
- DNM3 (dynamin 3)
- TNFRSF13B (TNF receptor superfamily member 13B)
- OR1D2 (olfactory receptor family 1 subfamily D member 2)
- OR12D2 (olfactory receptor family 12 subfamily D member 2)
- HLA-DMB (major histocompatibility complex, class II, DM beta)
- DCBLD2 (discoidin, CUB and LCCL domain containing 2)
- MNX1 (motor neuron and pancreas homeobox 1)
- PRR14L (proline rich 14 like)
- FBXW4P1 (F-box and WD repeat domain containing 4 pseudogene 1)
- H1-3 (H1.3 linker histone, cluster member)
- SPACA9 (sperm acrosome associated 9)
- POU3F2 (POU class 3 homeobox 2)
- H3C1 (H3 clustered histone 1)
- IDI2-AS1 (IDI2 antisense RNA 1)
- PTCD2 (pentatricopeptide repeat domain 2)
- EPX (eosinophil peroxidase)
- GNG4 (G protein subunit gamma 4)
- ATP6V1G2 (ATPase H+ transporting V1 subunit G2)
- NFIX (nuclear factor I X)
- GAN (gigaxonin)
- PTPN14 (protein tyrosine phosphatase non-receptor type 14)
- COQ8B (coenzyme Q8B)
- NIPSNAP3B (nipsnap homolog 3B)
- SRD5A3 (steroid 5 alpha-reductase 3)
- RNF126P1 (ring finger protein 126 pseudogene 1)
- KCNS1 (potassium voltage-gated channel modifier subfamily S member 1)
- AIRE (autoimmune regulator)
- KCNQ3 (potassium voltage-gated channel subfamily Q member 3)
- SMARCD3 (SWI/SNF related BAF chromatin remodeling complex subunit D3)
- MRAS (muscle RAS oncogene homolog)
- CYP2B7P (cytochrome P450 family 2 subfamily B member 7, pseudogene)
- RUNX1-IT1 (RUNX1 intronic transcript 1)
- LRP2 (LDL receptor related protein 2)
- GAS2 (growth arrest specific 2)
- SLC3A1 (solute carrier family 3 member 1)
- HAL (histidine ammonia-lyase)
- UPK3B (uroplakin 3B)
- ZNF280B (zinc finger protein 280B)
- KRT86 (keratin 86)
- CARD8 (caspase recruitment domain family member 8)
- INPP5J (inositol polyphosphate-5-phosphatase J)
- TENT5C (terminal nucleotidyltransferase 5C)
- C1QB (complement C1q B chain)
- C1orf105 (chromosome 1 open reading frame 105)
- DDX31 (DEAD-box helicase 31)
- PPP1R14D (protein phosphatase 1 regulatory inhibitor subunit 14D)
- ADAMTS12 (ADAM metallopeptidase with thrombospondin type 1 motif 12)
- KCNN1 (potassium calcium-activated channel subfamily N member 1)
- YY2 (YY2 transcription factor)
- NEUROD4 (neuronal differentiation 4)
- GK3 (glycerol kinase 3)
- PENK (proenkephalin)
- KRT32 (keratin 32)
- KLHL25 (kelch like family member 25)
- NOCT (nocturnin)
- HOXA4 (homeobox A4)
- ATP1A3 (ATPase Na+/K+ transporting subunit alpha 3)
- MINDY1 (MINDY lysine 48 deubiquitinase 1)
- GJA9 (gap junction protein alpha 9)
- CHRNB2 (cholinergic receptor nicotinic beta 2 subunit)
- COG7 (component of oligomeric golgi complex 7)
- FOXN2 (forkhead box N2)
- NIPAL2 (NIPA like domain containing 2)
- PADI2 (peptidyl arginine deiminase 2)
- CPAP (centrosome assembly and centriole elongation protein)
- ALPK1 (alpha kinase 1)
- DBF4B (DBF4B-CDC7 kinase regulatory subunit)
- FLT4 (fms related receptor tyrosine kinase 4)
- SCGB2A2 (secretoglobin family 2A member 2)
- SLC34A2 (solute carrier family 34 member 2)
- C8ORF60
- LSM14B (LSM family member 14B)
- NOL12 (nucleolar protein 12)
- NT5M (5',3'-nucleotidase, mitochondrial)
- SLC24A2 (solute carrier family 24 member 2)
- MMP2 (matrix metallopeptidase 2)
- WNT16 (Wnt family member 16)
- PLSCR2 (phospholipid scramblase 2)
- FRMD1 (FERM domain containing 1)
- KCTD17 (potassium channel tetramerization domain containing 17)
- CHM (CHM Rab escort protein)
- CEP295 (centrosomal protein 295)
- ADAMTS5 (ADAM metallopeptidase with thrombospondin type 1 motif 5)
- H4C3 (H4 clustered histone 3)
- ADAMTS20 (ADAM metallopeptidase with thrombospondin type 1 motif 20)
- AOC2 (amine oxidase copper containing 2)
- C11orf16 (chromosome 11 open reading frame 16)
- CLTCL1 (clathrin heavy chain like 1)
- MRNIP (MRN complex interacting protein)
- TFAP4 (transcription factor AP-4)
- RPL10L (ribosomal protein L10 like)

Gene list: valproic acid-4464
